Organism: Homo sapiens
Source: Enrichr library LINCS L1000 Chem Pert
Set type: genes differentially expressed after treatment with a drug or compound
Resource: https://clue.io/

Up-regulated or higher (104):
ACOX1, ACTR1A, ADRA1A, ALDH1L1, APBB2, APOE, ASB4, ATP6V0E1, ATXN2L, BEST2, BHMT2, BMP15, CACNA1D, CARD8, CASQ2, CCKBR, CCNA1, CCNA2, CCNB1, CCND2, CCP110, CD164, CDKN2A, CDS2, CHRD,
CHRDL1, CLASP2, CORO1A, CRH, CYP39A1, CYP51A1, DCTD, DLK2, DNM1L, DPT, DR1, DSG2, DST, DZIP1, EDA, EHD2, EID1, ELP4, EMG1, FAM182B, FBXO24, FRS2, GHR, GNAI3, GNG12,
GOLGA1, H2AX, HCG4B, HLA-F-AS1, HMGXB4, HNRNPL, IFNA2, IFT122, IGFBP1, IL13RA1, IL16, ITGB3, KCNF1, KCNK10, L1CAM, LMO4, MAP2K2, MAP3K4, MEIS3P1, MPIG6B, MT1G, MTMR7, NBR1, NCR3, NFKB2,
NOP14-AS1, NOTCH1, NPEPL1, NR2F6, NRXN2, P4HA2, PAGR1, PDGFRA, PKLR, PMPCA, PNLIPRP2, PPP2R5D, PTPN12, RAB3GAP2, REEP4, RPA1, RREB1, SLC17A7, SPR, ST3GAL5, ST3GAL6, TCF20, TDRD3, TNFRSF25, VCAM1,
WNT7A, WSB2, ZNF586, ZNF816

Down-regulated or lower (142):
CD8B, COBLL1, DNAJC4, ATP6V1C1, EHMT1, CCL5, COL11A1, CROCCP3, SMNDC1, CTNS, CBL, ATP2A3, DAXX, FDFT1, APEH, NALF2, ANKRD12, TMCO1, BLCAP, HEG1, TSSK2, EPRS1, CASKIN2, GNAT3, COX7B,
CHRNA4, DSP, CBFB, BLK, RAB21, MTCL1, AGL, LAGE3, BTF3, EP300, PIGB, JPT2, BCKDK, DPYD, CHD3, ZDHHC6, CDHR1, ATP9A, BCLAF1, NOC2L, CAMK2B, BAHD1, CRB1, POLD4, ATP5PD,
SKIC2, ARHGAP25, FOXD2, COL10A1, APEX1, ALX3, AQP8, FER, FUBP1, EIF1, BAIAP3, ERGIC3, CACYBP, AGER, AASS, CTAG2, UBE2L6, B3GNT3, RECK, ADGRB1, BIN1, FGA, ADCY2, SHB, PSMC6,
AQP1, ASMT, GHITM, METTL4, RPAP1, BHLHE40, ARF1, OGT, FAM13A, DUSP3, VPS72, GMPR2, POP4, EMX1, B3GALT1, PRDX6, ANXA2P2, SLC25A46, ATP6V1D, ARAP2, HHEX, MYL9, BTBD3, KCND3, CEP135,
NUP93, MYRF, BICD2, CLCNKB, DCAF6, ANK1, CD81, ERLIN1, ELK4, RAC2, ELF4, ASCL1, AASDHPPT, AMIGO2, GNG5, HAX1, GABRR2, BCR, COX7A2, UTP25, HBB, BCL10, MAPKAPK5-AS1, GP2, PPID,
EPHA3, PCLAF, UBE3B, SH3BP5, USP14, BNC2, BMP6, DHRS2, EFNA4, CLN3, CAD, BSPRY, TOP2A, BCAT2, GATA3, FZD8, ADGRB3

Set: CPC014 A549 24H-trichostatin a-10.0
